# HCFC1

Organism: Homo sapiens
Source: Harmonizome dataset CM4AI KOLF21J CRISPRi Gene Perturbation Atlas
Set type: gene perturbation
Association: gene-gene perturbation associations by differential expression of gene A following perturbation of gene B
Measurement: gene expression by RNA-seq

host cell factor C1. This gene is a member of the host cell factor family and encodes a protein with five Kelch repeats, a fibronectin-like motif, and six HCF repeats, each of which contains a highly specific cleavage signal. This nuclear coactivator is proteolytically cleaved at one of the six possible sites, resulting in the creation of an N-terminal chain and the corresponding C-terminal chain. The final form of this protein consists of noncovalently bound N- and C-terminal chains. The protein is involved in control of the cell cycle and transcriptional regulation during herpes simplex virus infection. Alternatively spliced variants which encode different protein isoforms have been described; however, not all variants have been fully characterized. [provided by RefSeq, Jul 2008] (NCBI Entrez Gene Database, 3054)

Increased expression (247):
IL27, GPR55, MUC5B, CD300A, TNFRSF9, C9orf152, TMEM71, SLC28A2, UMODL1, CPB2, TRIM40, SETSIP, LRRC56, PERM1, CRISP1, GPR52, CD1D, CD200R1L, PRICKLE4, PGAM4, MGAM2, NDST4, PCDHB6, SOX14, PGBDF,
NAA11, HYPK, WFDC11, PITX3, PRG2, DCST1, CD226, GPD1, ASCL1, MROH2A, KIF12, LPA, SPDEF, FAM81B, SCIN, TAS2R10, LGALS2, LGALS9, MYO1A, GYS2, C2orf78, CYP7A1, TPPP, ABCA6, FGF7,
CHRDL2, DEFB109B, PNLIPRP1, SRGN, RSPH4A, CYP2C9, TEKTL1, C4orf50, NDP, CSF1, UGT2A1, TINAG, PNLIPRP2, ALX4, YPEL4, CTXND1, SPAAR, DNAAF6, CFAP141, KASH5, CBLIF, HTD2, TMOD4, ARX, OTOF,
NPIPB8, PABPC1L2B, ARL5C, PTPRH, KLHL33, PTTG2, CES3, TMPRSS11A, FOXQ1, SLC6A18, STKLD1, ZACN, IRF7, IRF4, TNFRSF18, IL7R, SAMD11, IL1R1, S100B, PIWIL3, LEF1, NHLRC4, HAPLN2, CBLN2, FCGR2A,
MYBPHL, CBX8, UBQLNL, PTPN20, NMBR, CEBPE, EDN3, MORN5, AGAP2, KCNA6, CRHBP, KCNK7, CCL23, ITGBL1, EBF2, NACAD, RPA4, IP6K3, PIH1D2, C11orf91, SLC6A17, KLF2, FAM209A, PCDHGA3, SMIM23,
BAHCC1, CYSLTR1, ZNF80, FBXO47, CFAP47, CPSF4L, PKHD1L1, UTS2R, CXCR4, DPRX, CYP2C18, VHLL, NT5C1B, MEIOB, C10orf105, WNT4, GPBAR1, MLC1, CNGB1, DRC7, LRRC74A, AQP1, ITGA8, PCDHB1, PSMA8,
TGM6, ANXA1, ANGPTL5, GPRC5D, AMACR, POTEJ, RGR, CPO, MOBP, CSF1R, CPZ, KCNC2, CDH22, PLA2G4F, CA5A, TIGIT, PRSS55, PLA2G2C, OR13A1, ESPNL, SUN3, FCN1, TCIRG1, ZNF112, PGF,
BGN, EEF2, NDUFA1, DNAJC10, SCX, TMEM138, SYNPO2L, NCF2, RAB3IL1, CRYBA4, FAM163A, DLEC1, PRB3, CUBN, CENPM, CDK6, PKD2, CHERP, HMCES, TBC1D32, VMA22, APRT, DOCK11, DSC3, DLST,
MSR1, DCLK1, RPS16, FMNL3, DNAJC30, RPS18, GAPDH, ROMO1, SARNP, TRIM9, HCRT, RNF19A, MIP, GXYLT1, TMEM115, SNN, BORCS6, DYNAP, UNC93A, GPATCH8, UBE3B, SP2, MUC3A, ZNF347, SEM1,
GNAI3, FAM111B, MLLT10, ACAP3, ASF1A, KCNH5, SRCIN1, NAB2, ZNF253, CLNS1A, MERTK, ATP5MK, FAM204A, DPH7, COG3, NIPSNAP2, AFG2A, ST3GAL2, LZTS1, EFR3B, PRDX4, EIF3D

Decreased expression (125):
SULT1C2, NIM1K, SOST, MIXL1, ZC3H10, PANO1, TMEM229A, OIT3, C11orf96, CPED1, GJA5, CFAP43, RASGRF1, ADM5, SLITRK3, EPO, ABCA13, AZU1, LPIN3, ZNF471, NBPF8, NRG4, CRLF2, LRRIQ3, KLF9,
ELOVL2, HAO2, KRTAP5-11, PTGER1, MYADML2, MYOCOS, BHLHE40, PECAM1, LOC124903233, GBX2, NR1D1, NRIP2, AANAT, FAM209B, HCLS1, LMOD3, MUC16, ZNF284, CDK20, RIPK4, THSD1, LY96, OSGIN1, KIAA0319, KREMEN2,
ECE2, ATP6V1C2, EVA1B, IFFO2, SLC5A12, SPINDOC, ULK4, HEMK1, PDGFRA, CNOT1, ADAP2, GIPR, APOBEC3G, GHRHR, ACOT6, PLEKHB1, HIVEP3, SLC14A2, SUSD4, GCC2, EFNA3, NRDE2, MAP3K21, MARCHF8, HDAC9,
IDH3A, WWP2, GALM, FOXJ2, CORO1C, HYAL3, NOCT, SAPCD2, SACS, ASS1, TTLL5, IFIT1, RFX4, SPMIP6, AKR1E2, MED18, CD37, GPR3, ACTRT3, FBXO21, CRTAP, PHOSPHO2, DHRS11, SCN1B, RASD2,
CARD14, LIN7B, ACSL3, KCNIP1, HSPA1B, KCTD19, ANKLE2, INTS12, HENMT1, GALNT1, TXNDC16, CTTNBP2, ROBO3, NFIC, C13orf42, FPGS, TINAGL1, SWAP70, SEC63, SKA2, IRAK4, BMPER, ANO9, SAMD4A, KANK1
